Gene set: Pentamidine (isethionate)_PANC-1
Species: Homo sapiens
Database: Harmonizome dataset Tahoe Therapeutics Tahoe 100M Perturbation Atlas
Description: Pentamidine (isethionate) perturbation in PANC-1 cell line (Tahoe Therapeutics)
Set type: drug perturbation
Association: gene-drug perturbation associations by differential expression of gene following drug perturbation
Measurement: gene expression by RNA-seq

Increased expression (100):
SUPT5H, HSP90B1, TXNRD1, KTN1, HSP90AB1, B2M, TBC1D8, PTMA, MT2A, ZNF292, YBX1, TMEM41B, RPS12, GOLGA4, PLOD2, P4HA1, PNISR, TRA2A, WWTR1, OGA, SMAD3, RPL37A, CDK19, ARRDC3, RNF145,
RPS8, TAF1D, DGKD, SET, RPS2, NOP58, EIF3A, FTL, RPS3, SPAG9, SREK1, CHD1, ANGPTL4, RB1CC1, RBM25, LUC7L3, DDIT4, MATR3, NPM1, RTN4, ARID4B, RPLP2, SUCO, FOSL1, SNX14,
XPO1, JMJD1C, NAMPT, AFAP1, ESYT2, PCBP2, PTP4A2, KMT2E, SEPTIN7, LSM14A, NAP1L1, RPLP1, RBPJ, VEZT, TAF15, EZR, SCAF11, CALR, RAB6A, TBK1, ACBD3, S100A10, SRP54, HILPDA, MINDY2,
TPM3, PHIP, DSTN, APLP2, KDM2A, STAT3, KDM5B, TNRC6A, PPP3R1, FAM13A, TTC3, RSRC2, PDIA3, PRRC2C, PDE8A, TFG, USP3, SMAP1, PTEN, RPL36A, ZNRF2, AKAP9, GPAT3, IRAK2, ELF2

Decreased expression (100):
- VCL (vinculin)
- AKAP12 (A-kinase anchoring protein 12)
- AHNAK (AHNAK nucleoprotein)
- SLC35F3 (solute carrier family 35 member F3)
- THSD4 (thrombospondin type 1 domain containing 4)
- GAPDH (glyceraldehyde-3-phosphate dehydrogenase)
- KCNMA1 (potassium calcium-activated channel subfamily M alpha 1)
- TRIO (trio Rho guanine nucleotide exchange factor)
- EGFR (epidermal growth factor receptor)
- DST (dystonin)
- RPS16 (ribosomal protein S16)
- EGR1 (early growth response 1)
- TM4SF1 (transmembrane 4 L six family member 1)
- EIF4G2 (eukaryotic translation initiation factor 4 gamma 2)
- ERRFI1 (ERBB receptor feedback inhibitor 1)
- ACTG1 (actin gamma 1)
- MACF1 (microtubule actin crosslinking factor 1)
- KCNQ5 (potassium voltage-gated channel subfamily Q member 5)
- MTHFD1L (methylenetetrahydrofolate dehydrogenase (NADP+ dependent) 1 like)
- HMGA2 (high mobility group AT-hook 2)
- HSPA5 (heat shock protein family A (Hsp70) member 5)
- ATG7 (autophagy related 7)
- INTS6 (integrator complex subunit 6)
- TPM1 (tropomyosin 1)
- ATXN1 (ataxin 1)
- MAP1B (microtubule associated protein 1B)
- EIF4G3 (eukaryotic translation initiation factor 4 gamma 3)
- EXT1 (exostosin glycosyltransferase 1)
- PHLDA1 (pleckstrin homology like domain family A member 1)
- EHBP1 (EH domain binding protein 1)
- IMMP2L (inner mitochondrial membrane peptidase subunit 2)
- LPP (LIM domain containing preferred translocation partner in lipoma)
- GNB1 (G protein subunit beta 1)
- MCL1 (MCL1 apoptosis regulator, BCL2 family member)
- MYO1E (myosin IE)
- TMSB10 (thymosin beta 10)
- CARD18 (caspase recruitment domain family member 18)
- RASAL2 (RAS protein activator like 2)
- NUP98 (nucleoporin 98 and 96 precursor)
- ASAP1 (ArfGAP with SH3 domain, ankyrin repeat and PH domain 1)
- EXOC4 (exocyst complex component 4)
- ZSWIM6 (zinc finger SWIM-type containing 6)
- CTSD (cathepsin D)
- ASNS (asparagine synthetase (glutamine-hydrolyzing))
- ZNF780B (zinc finger protein 780B)
- SBF2 (SET binding factor 2)
- MSRB3 (methionine sulfoxide reductase B3)
- STXBP5 (syntaxin binding protein 5)
- IGF1R (insulin like growth factor 1 receptor)
- MAML3 (mastermind like transcriptional coactivator 3)
- DIAPH2 (diaphanous related formin 2)
- TNS3 (tensin 3)
- RPS24 (ribosomal protein S24)
- SRGAP1 (SLIT-ROBO Rho GTPase activating protein 1)
- ARID1B (AT-rich interaction domain 1B)
- IGF2BP2 (insulin like growth factor 2 mRNA binding protein 2)
- SLC4A7 (solute carrier family 4 member 7)
- DOCK1 (dedicator of cytokinesis 1)
- H1-0 (H1.0 linker histone)
- ASPH (aspartate beta-hydroxylase)
- UBASH3B (ubiquitin associated and SH3 domain containing B)
- NCOA7 (nuclear receptor coactivator 7)
- RNF213 (ring finger protein 213)
- ZNF407 (zinc finger protein 407)
- PDLIM5 (PDZ and LIM domain 5)
- ITGA2 (integrin subunit alpha 2)
- ZFAND3 (zinc finger AN1-type containing 3)
- AGAP1 (ArfGAP with GTPase domain, ankyrin repeat and PH domain 1)
- SLC38A2 (solute carrier family 38 member 2)
- TANC2 (tetratricopeptide repeat, ankyrin repeat and coiled-coil containing 2)
- NF1 (neurofibromin 1)
- NPAS2 (neuronal PAS domain protein 2)
- VPS13B (vacuolar protein sorting 13 homolog B)
- HERC4 (HECT and RLD domain containing E3 ubiquitin protein ligase 4)
- PRG2 (proteoglycan 2, pro eosinophil major basic protein)
- HDAC9 (histone deacetylase 9)
- UAP1 (UDP-N-acetylglucosamine pyrophosphorylase 1)
- VTI1A (vesicle transport through interaction with t-SNAREs 1A)
- TCF12 (transcription factor 12)
- ASAP2 (ArfGAP with SH3 domain, ankyrin repeat and PH domain 2)
- TEAD1 (TEA domain transcription factor 1)
- RSU1 (Ras suppressor protein 1)
- CAPZB (capping actin protein of muscle Z-line subunit beta)
- ZNF644 (zinc finger protein 644)
- SAMD4A (sterile alpha motif domain containing 4A)
- RNF220 (ring finger protein 220)
- TTC28 (tetratricopeptide repeat domain 28)
- BMAL2 (basic helix-loop-helix ARNT like 2)
- SDK1 (sidekick cell adhesion molecule 1)
- SYT1 (synaptotagmin 1)
- PTPN14 (protein tyrosine phosphatase non-receptor type 14)
- ITGB1 (integrin subunit beta 1)
- DSCAM (DS cell adhesion molecule)
- FHL2 (four and a half LIM domains 2)
- TRIP12 (thyroid hormone receptor interactor 12)
- THSD7A (thrombospondin type 1 domain containing 7A)
- SAMD4B (sterile alpha motif domain containing 4B)
- SLC7A11 (solute carrier family 7 member 11)
- UBC (ubiquitin C)
- TIAM2 (TIAM Rac1 associated GEF 2)
